# YLPM1

Organism: Homo sapiens
Source: Enrichr library LINCS L1000 CRISPR KO Consensus Sigs
Set type: genes differentially expressed after knockdown, knockout, mutation or overexpression of the named gene
Resource: https://maayanlab.cloud/sigcom-lincs/#/Download

Up-regulated or higher (248):
FN1 ARHGDIB CHST15 HLF MT1G C1S MT1F RAB9A BGN CYP26B1 SOCS1 CD9 SPINT2 TGM1 GZMA EGR2 TSPAN13 SKAP1 S100A10 KRT23 FGFBP1 TF MRPL34 DNAJB6 STATH
FGFR1 CEACAM6 LIPG ADO BAD SLC25A32 STOM SPRR1B KRT15 MAPK13 EFEMP1 CASP8 FERMT1 KRT6A IL1A SUPV3L1 DTL TACSTD2 PEX3 MAOB DUSP5 MT1HL1 CSTA PRDX4 INPP5F
PALLD CNDP2 PERP CCR7 IL2RG IL18 CXCL9 ARHGEF12 C1QB GAP43 CFD MSMO1 CP PHLDA1 CRCT1 SRGN HSP90AA1 DMD ATF3 NPY1R TSPAN7 ADIRF ANXA2 ISG15 ACAT2
MT1H JAG1 ABCA8 IGFBP4 PRDX1 TFPI TCAF1 DNAJB1 LPAR1 LIMA1 CYP27B1 DUOX1 AQP3 CAV2 CYTL1 PCTP CXCL10 CCL5 C7 PAPSS2 GPX3 KMO SERPING1 SYNGR3 CYP1A1
JUP GAS1 SERPINB5 FABP4 CADM1 SPRR1A CTDSPL KAZN PRF1 CST7 IRF6 PIP GPRC5A KRT19 IGFBP5 PTK2 KRT17 CRYBG1 LY75 IFI6 SHCBP1 KRT13 SCRG1 PBX1 ANXA6
NLRP2 KRT16 FSTL1 MAGED2 SOX9 PLTP NKG7 TMEM100 ATG3 CXCL12 MT2A PUDP HSPB8 MYBL1 KIF5C G0S2 ADGRG6 SPARCL1 LY6D HOPX FGFR3 DENND1B ID4 CFH RAB29
MT1X IFI27 PLIN1 TP63 BDH2 CTNND1 SCGB2A2 CCL19 GNLY CTSC PGAM1 GSTM3 NRP1 TNFSF10 LMO4 GNE PER3 NFATC3 KRT14 ARMCX3 ABAT DEFB1 SCD ANXA1 CDH1
GPR171 TGM2 PXDN MT1M TJP2 SCEL BCAT1 KCTD12 ZNF185 CHEK2 ASNS ZBED2 DSG3 SPRR2B LYZ IL32 ANO1 FABP5 CD59 RBP4 FXYD3 CLU RBM47 RET PKP1
CCND2 KIAA0040 SNX11 IL1RN IGF2BP3 KRT6B CASP2 CLINT1 SLCO2B1 COMMD8 DDX21 RHOD KLK11 MT1E ACTA2 FRMD4B FEZ1 PTK6 CAV1 LAP3 PTPN13 VWF ITPRID2 PLS3 MALL
PTHLH STK17A COG2 DIO1 IFI16 ID3 SLC31A2 LYPD3 GZMB DKK1 TRIM29 ANXA3 SLPI CSRP1 FHL1 CD247 RBM34 COG7 FMO2 CCL18 KRT5 PPARG ASAP1

Down-regulated or lower (248):
ABCC5, ABHD14A, ABHD2, ACSL5, ADCY2, ADGRE2, AGAP1, AGPAT5, AK5, AKR1C3, AKR7A2, AKR7A3, ALDH3A2, AP1S2, ARF3, ARMC9, ATP1A2, ATP2B1, AUP1, BCL7A, BIK, BIN1, BSG, BTG1, BTG2,
CA9, CACNA2D3, CAP2, CAPZB, CASP1, CBFA2T3, CCL11, CCL20, CCNG1, CCR2, CD36, CDC42EP3, CDK19, CEMIP, CFB, CHP1, CHST2, CLDN3, CLGN, CNOT3, CRABP2, CRYM, CSGALNACT1, CTSA, CTSH,
CUTA, CXCL1, CXCL3, DACH1, DDX41, DEFA5, DEFA6, DKK4, DNMT3A, DPEP1, DUSP1, DVL3, EEF1A2, EGR3, EIF3A, EIF3L, EIF5A, EMX2, EPHB2, EPHX1, EPS8, ETS2, EVI2A, FADS3, FAP,
FBN2, FIS1, GAB2, GAPDH, GASK1B, GDF15, GLIPR1, GLOD4, GOLGA8A, GPNMB, GPR183, GREM1, GRIA2, GSN, GSR, GTF2I, GUCY1A1, HDAC9, HIGD2A, HIP1, HLX, HMGA1, HPCAL1, IFITM3, IL7R,
IMPA2, INSR, IPCEF1, IPO13, ITGA4, ITPKB, JUND, KCNN2, KDELR1, KDM5D, KIAA0930, KLHDC3, KRT20, LCN2, LDLRAD4, LDOC1, LETMD1, LGR5, LOX, LRIG1, LXN, LYN, MAP3K5, MAP7, MAZ,
MBOAT7, MBP, MED1, MGAT4B, MGST2, MICAL2, MLPH, MME, MMP11, MMP3, MOXD1, MPDU1, MTA1, MTMR11, MUC2, MYB, NELFCD, NHP2, NQO1, NREP, ODC1, OLFM4, OPHN1, PAK1, PCBP2,
PCCA, PDK4, PDZRN3, PFKL, PIEZO2, PIGF, PITPNC1, PKN1, PLAC8, PLK2, PLN, PLPP2, PNN, POLG2, POLR1D, PPFIA4, PPME1, PRAME, PRKCA, PRKCB, PRKCSH, PRUNE2, PSMC3, PSMC5, PTMS,
PTPRD, PTPRE, PUF60, QPCT, R3HDM4, RAP2A, RBM39, REG1A, REG1B, REG3A, RIPOR2, RNASE2, RNASE6, RNF43, ROGDI, RPRM, RPS4Y1, RSRP1, RUBCNL, SAMM50, SCD5, SCG5, SELL, SEZ6L2, SH3GLB2,
SLC16A6, SLC38A1, SLC4A2, SMAD1, SMARCB1, SNAP25, SPINK1, SPINK4, SPOCK1, SPON2, SPRY1, SRD5A1, STC1, STEAP1, STUB1, SULF1, TATDN2, TBC1D4, TCL1A, TFF1, TGFB1, TGFBI, TKT, TLN1, TLR7,
TMEM158, TMEM259, TMEM260, TNNT1, TOX3, TPM2, TRAF5, TRIB2, TRIM2, UBE2M, UCP2, USP7, VCAN, VPS35L, VPS51, WFDC2, YWHAE, ZBTB18, ZDHHC6, ZIC1, ZNF586, ZNF692, ZNF91
